Experiment: GATA4 KO MOUSE GSE52317 CREEDSID GENE 356 UP
Species: Mus musculus (genes given as human orthologs)
Database: ChEA3 benchmark signatures
Content: genes that go up after a single transcription factor is knocked out, knocked down or overexpressed (GEO study)

Genes (238):
CYS1, TMC7, CYSLTR1, NRG4, ANGPTL7, BBS2, PLA2G4E, CCN4, KIF26B, ZCCHC9, ANO3, CCL11, IGSF1, CYP2E1, DYNLL1, TGFB3, IFIT1, GPR137B, UCHL1, GCNT1, CHRM3, RNF152, CASP12, GYG1, RAB27B,
PTX4, NPR3, IFT70B, ANKRD45, RGS2, FZD8, SNAP91, CYFIP2, TFPI, CNKSR1, MASP1, GABRA3, FBXO44, TLCD4, TSPAN5, GJD2, RNASEL, ADAMTSL4, ITGA11, ENPEP, TOX3, AKR1B10, GRK5, SLIT2, LAYN,
NUAK1, GADD45G, CCN2, PLET1, FAM81A, MYL9, DNAJC10, TAFA2, PENK, PARP16, CNMD, FMO2, GAS5, MANBA, IFIT2, CCDC32, MGST1, ARPC3, P3H2, PXMP2, LBP, LCE1C, SERF2, OSTN, SRPX,
PDGFD, BEND4, ACTA1, ID3, MYLK4, OSBPL6, ADAMTS20, CDS2, TSPAN8, SPINK4, PLAC8, PFN2, CTSK, NEIL2, SHISA2, H19, CAT, AMOT, POLQ, IFIT3, BAIAP2L1, ACTA2, TIMP3, NEB, ANO5,
MPP7, ARHGAP8, ALDH1B1, OAS2, MME, PDK1, KLHL1, KCNJ11, HAMP, MAPK4, THSD7A, TNNT1, GPRASP3, SV2B, PER2, IGDCC4, MIMS2, NHERF4, LMCD1, APOD, NOS1, ALDH1A1, TIMP4, TBX15, ANKRD10,
TMC5, GRIA3, ADIPOQ, PTS, N4BP2L2, ATOH1, SCGB1C1, MPZL2, FRZB, LRATD1, ATP8A2, RTP4, COX11, CGREF1, APC2, RPS6KA2, MYH7, DNAJA1, EFNA5, DLG2, USP18, HERC6, PCK1, PEDS1, TCHHL1,
TNFSF18, MAP1A, DNAJB1, SIX4, FHL1, PACSIN1, SCN4B, LEP, SLC17A7, LGALSL, BEX1, ITPRIPL2, SLIT3, IQGAP2, NPC1, AGMO, MPDZ, TGFB2, P4HA1, CCDC8, GPR83, GPRASP2, ZBTB16, APP, TNFRSF10B,
MYOT, LIMS2, ARRDC3, MYH10, SCN1B, PTGFR, ANAPC7, SIPA1L1, PRKCQ, NR4A1, BMP5, PDE7B, PKIG, RGS6, CCL8, KPNA2, CCDC59, TRAPPC4, RGS7, VEGFD, PXYLP1, GPR158, NNAT, CASQ1, PPP1R10,
TMEM108, INMT, SAMD9L, FSTL4, TPM2, EPN3, CDV3, GSTA3, RXFP1, COL14A1, KRTAP4-6, LRRC55, PDLIM3, HCN1, ITIH5, PCSK6, H2BP2, MAN2A2, CCDC68, GRM1, COLQ, HDDC2, SLC15A2, FAM184B, THBS2,
CCDC184, TMEM196, LALBA, ABCA5, SEMA3C, TGM2, CCBE1, LGI1, DOK5, SLC7A1, MYBPC1, NINJ2, IER5
